CPC007 HT29 24H-BRD-K59761766-10.0
Homo sapiens, Enrichr library LINCS L1000 Chem Pert

Set type: genes differentially expressed after treatment with a drug or compound
Resource: https://clue.io/

Up-regulated or higher (38):
ACOX1, AOX1, APOE, APOOL, ART3, ASPN, ATG3, BAHCC1, CCNC, CDK1, CHML, CLGN, CLIP1, CSHL1, DTNA, DYRK2, ERG, GALR2, GP9, HAVCR1, HTT, KAZN, KBTBD11, MAP2K2, MAP2K7,
MCOLN1, MEIS3P1, MTMR7, NBR1, NCR3, NPHP1, NPHP4, PTPRF, RENBP, SLC22A17, TDRD3, ZNF821, ZNF83

Down-regulated or lower (30):
AIMP2, AK2, ANO10, BTD, CALCOCO1, CCDC121, COPZ1, DBP, DCAF7, ETHE1, FBN1, GNA15, GRN, HCG26, HMBS, HNRNPH2, ITCH, ITGB3, ITM2B, ITPKC, MAPKBP1, NR2F6, PMPCA, PNLIPRP2, PYGL,
RARB, SMC4, ST3GAL6, WSB2, ZNF473
